OVCA2
Homo sapiens, Harmonizome dataset CM4AI KOLF21J CRISPRi Gene Perturbation Atlas

ovarian tumor suppressor candidate 2.  (NCBI Entrez Gene Database, 124641)

Set type: gene perturbation
Association: gene-gene perturbation associations by differential expression of gene A following perturbation of gene B
Measurement: gene expression by RNA-seq

Increased expression (254):
PLA2G10, MYF6, ARHGAP20, ZSCAN4, ACTL8, VIT, TMPRSS6, C11orf16, C1orf162, INSRR, APBB1IP, SLC6A3, IZUMO3, EPHB3, LRRC55, SDSL, MYO16, MT1E, PDE7B, ZMYND10, TTBK1, MORC1, IGFL3, SAMD15, TMPRSS7,
OR6F1, PDZRN4, RSPH4A, ANO3, PLPP4, SERPINA5, FHL5, LOC124906010, PECAM1, OTUD6A, LOC128125822, TAL2, AVPR2, GYPB, H3C14, RRAD, SGPP2, GJA10, GLYATL1B, SPMAP1, FFAR4, FOXR1, HES5, POSTN, OR5AR1,
S100A2, TMEM184A, CCDC87, OR6J1, ZNF804A, CFAP54, ABCA4, KLLN, TMC2, MYO1A, TEKTL1, SP7, PTGS2, PRDM13, CPNE8-AS1, BFSP2, PTK6, CRYGB, RHOJ, PRODH2, FOXA2, FCGR2A, ANXA10, PTP4A1, NPIPB9,
RD3, DNAAF1, TLR8, MIA, S100P, CASP14, PLB1, PLEK2, ASZ1, HTR3B, TSPAN8, MYPN, DEPP1, OLAH, CCR6, GBP6, EPPIN, NXPH3, TMEM225B, DYNLT4, ALOX15, RTL9, DUXB, GK3, NR1H4,
PARP3, VSIR, STING1, CFHR3, NTRK1, GBE1, SEPTIN14, SELP, NXPE2, PDCD1, SOWAHA, GPR12, UBQLN3, ADGRA1, CPSF4L, LCN1, GML, WFDC1, RSAD2, KCNK9, RPA4, SCGB1A1, SPRN, SMYD1, KRT14,
ESAM, ZP2, TIGIT, GP1BB, SPINK9, AKNAD1, PGR, MOS, GCGR, CSF1R, EFCAB12, ERVV-2, KCNA2, FKBP1C, C7orf33, ACSBG2, TEX12, C16orf78, FIBIN, FAM209A, OR52K1, PCDHGB5, ISLR, THBD, GOLGA8K,
TTC29, MYBPH, TRPM8, RHAG, TRPM2, KCNK15, C17orf78, NEUROD1, AGBL4, GALNT5, NLRP3, HTR4, CLCA1, MMRN1, TGM7, LRRC74B, NRGN, PPP1R3A, PGM5, PLEKHN1, NUTM1, CCDC163, STARD4, ATG5, C10orf67,
ZC3H11D, ARL13B, PWWP2A, MAP4K2, ITGB3BP, LCAT, MYBL1, CHKB, ZNF195, INTS7, ELP4, FAM168A, HIGD1C, KLK6, TAPBPL, HEY1, PCDHB12, FAM161B, GSG1, PCDHB4, AP1S2, SDC4, ZNF254, RPGRIP1, POLG,
ERLIN1, RANBP6, ENGASE, CFTR, ZNF608, RND3, ARV1, SLBP, SPIRE1, PIAS4, NAP1L5, TOX, KCNK17, LSM14B, THBS2, LRRC1, SLC4A2, MSH5, ST6GAL1, PADI3, ZNF10, MAP3K8, ADIPOR1, ZNF652, LOXL2,
EP300, MANSC4, PGBD1, PTPN13, ZNF529, INTS5, DENND6A, OPHN1, RO60, CLK1, LIMK1, FCHSD2, TENM2, ACSL6, GLIS1, JCAD, CSNK1D, WDHD1, CDYL2, FBLIM1, GATD3, AZIN1, TIGD4, OGT, SYT12,
STAM2, PRICKLE2, TMSB4X, TERT

Decreased expression (106):
- JSRP1 (junctional sarcoplasmic reticulum protein 1)
- NPFF (neuropeptide FF-amide peptide precursor)
- TNS4 (tensin 4)
- TMEM171 (transmembrane protein 171)
- ACAP2 (ArfGAP with coiled-coil, ankyrin repeat and PH domains 2)
- CACNA1F (calcium voltage-gated channel subunit alpha1 F)
- SHOX (SHOX homeobox)
- OR2A1 (olfactory receptor family 2 subfamily A member 1)
- ZNF365 (zinc finger protein 365)
- LYNX1 (Ly6/neurotoxin 1)
- SYTL5 (synaptotagmin like 5)
- GCKR (glucokinase regulator)
- GPRC5D (G protein-coupled receptor class C group 5 member D)
- MYL7 (myosin light chain 7)
- GLB1L (galactosidase beta 1 like)
- SLC10A4 (solute carrier family 10 member 4)
- FGF8 (fibroblast growth factor 8)
- PTGDR (prostaglandin D2 receptor)
- TMEM271 (transmembrane protein 271)
- STX11 (syntaxin 11)
- HES2 (hes family bHLH transcription factor 2)
- KRT222 (keratin 222)
- YPEL4 (yippee like 4)
- CXCR2 (C-X-C motif chemokine receptor 2)
- PLA2G2C (phospholipase A2 group IIC)
- KCNAB1 (potassium voltage-gated channel subfamily A regulatory beta subunit 1)
- RSPH14 (radial spoke head 14 homolog)
- SATL1 (spermidine/spermine N1-acetyl transferase like 1)
- NDUFS2 (NADH:ubiquinone oxidoreductase core subunit S2)
- PXK (PX domain containing serine/threonine kinase like)
- NRBF2 (nuclear receptor binding factor 2)
- RNASET2 (ribonuclease T2)
- RFC5 (replication factor C subunit 5)
- MAP3K11 (mitogen-activated protein kinase kinase kinase 11)
- PLA2G12A (phospholipase A2 group XIIA)
- SSBP2 (single stranded DNA binding protein 2)
- CLDN11 (claudin 11)
- ZNF664-RFLNA (ZNF664-RFLNA readthrough)
- TNNC1 (troponin C1, slow skeletal and cardiac type)
- ODAD2 (outer dynein arm docking complex subunit 2)
- TBL3 (transducin beta like 3)
- HDAC10 (histone deacetylase 10)
- PITPNB (phosphatidylinositol transfer protein beta)
- PDLIM7 (PDZ and LIM domain 7)
- SDHB (succinate dehydrogenase complex iron sulfur subunit B)
- FHOD3 (formin homology 2 domain containing 3)
- RALGAPA2 (Ral GTPase activating protein catalytic subunit alpha 2)
- AKAP8 (A-kinase anchoring protein 8)
- FKBP5 (FKBP prolyl isomerase 5)
- ZNF480 (zinc finger protein 480)
- SIGIRR (single Ig and TIR domain containing)
- RTL6 (retrotransposon Gag like 6)
- EMC3 (ER membrane protein complex subunit 3)
- IQCN (IQ motif containing N)
- CNGA4 (cyclic nucleotide gated channel subunit alpha 4)
- RCSD1 (RCSD domain containing 1)
- TMEM263 (transmembrane protein 263)
- CCNB1IP1 (cyclin B1 interacting protein 1)
- DNAH7 (dynein axonemal heavy chain 7)
- UBE2N (ubiquitin conjugating enzyme E2 N)
- ZNF597 (zinc finger protein 597)
- TMEM230 (transmembrane protein 230)
- NBPF11 (NBPF member 11)
- WFDC10B (WAP four-disulfide core domain 10B)
- INPP5A (inositol polyphosphate-5-phosphatase A)
- COL7A1 (collagen type VII alpha 1 chain)
- ANGPT4 (angiopoietin 4)
- ODC1 (ornithine decarboxylase 1)
- KANSL1 (KAT8 regulatory NSL complex subunit 1)
- MCAM (melanoma cell adhesion molecule)
- CSAD (cysteine sulfinic acid decarboxylase)
- FNTA (farnesyltransferase, CAAX box, subunit alpha)
- GGACT (gamma-glutamylamine cyclotransferase)
- VCX (variable charge X-linked)
- CNTN2 (contactin 2)
- C19orf38 (chromosome 19 open reading frame 38)
- PTMS (parathymosin)
- ERICH6 (glutamate rich 6)
- TRAM1L1 (translocation associated membrane protein 1 like 1)
- COL11A2 (collagen type XI alpha 2 chain)
- TMPRSS5 (transmembrane serine protease 5)
- SFRP4 (secreted frizzled related protein 4)
- MBD6 (methyl-CpG binding domain protein 6)
- LEO1 (LEO1 component of Paf1/RNA polymerase II complex)
- AHNAK2 (AHNAK nucleoprotein 2)
- NPW (neuropeptide W)
- RAB3A (RAB3A, member RAS oncogene family)
- GNL3 (G protein nucleolar 3)
- CLMP (CXADR like cell adhesion molecule)
- SELENOW (selenoprotein W)
- CSTF2 (cleavage stimulation factor subunit 2)
- SPINT2 (serine peptidase inhibitor, Kunitz type 2)
- POLR1E (RNA polymerase I subunit E)
- SLCO5A1 (solute carrier organic anion transporter family member 5A1)
- SERINC5 (serine incorporator 5)
- RFXAP (regulatory factor X associated protein)
- RTCB (RNA 2',3'-cyclic phosphate and 5'-OH ligase)
- CMTR2 (cap methyltransferase 2)
- MYCN (MYCN proto-oncogene, bHLH transcription factor)
- MCAT (malonyl-CoA-acyl carrier protein transacylase)
- EML2 (EMAP like 2)
- SEC22A (SEC22 homolog A, vesicle trafficking protein)
- POLR1C (RNA polymerase I and III subunit C)
- ANKDD1B (ankyrin repeat and death domain containing 1B)
- MCTP1 (multiple C2 and transmembrane domain containing 1)
- ERVK3-1 (endogenous retrovirus group K3 member 1)
